Organism: Homo sapiens
Source: Harmonizome dataset Tahoe Therapeutics Tahoe 100M Perturbation Atlas
Set type: drug perturbation
Association: gene-drug perturbation associations by differential expression of gene following drug perturbation
Measurement: gene expression by RNA-seq

Increased expression (100):
TRIO, HSP90B1, AKAP12, DCBLD2, ABCA1, PALM2AKAP2, EGFR, PBX3, AHNAK, HSP90AB1, ABL2, PLOD2, GBE1, KCNMA1, MYOF, HDAC9, EFNA5, CDH13, FNDC3B, PPFIBP1, ASPH, TPM3, HS3ST3A1, KLF7, STAT1,
FLNB, ELL2, NPM1, CANX, CD44, RND3, NAV2, BNIP3L, PTPN12, HSPA5, P4HB, NAV1, CENPF, YWHAZ, PARP14, SIPA1L3, ETS1, STC1, UAP1, ZNF292, SPTBN1, FBXL7, ARPC2, RUNX1, ANKIB1,
E2F7, PRELID2, MDM2, PTPN14, PRKCE, MSN, ERRFI1, SLFN5, ANKRD11, SQSTM1, RHOBTB3, ITGA2, IQGAP1, AGAP1, BACE2, ANO6, PJA2, NR3C1, SON, AHNAK2, SMAD3, USP34, ZEB1, LIMCH1, JMJD1C,
ENO1, YWHAE, OSBPL8, TM4SF19, FNIP1, YES1, RABGAP1L, ACER3, IGF2BP3, SEPTIN9, IL6ST, CCDC88A, CCND1, FAM107B, PDIA6, NBEAL1, EZR, CALR, HIVEP2, RPS6KA2, DSPP, HSP90AA1, RTN4, LIMS1, DPYSL2

Decreased expression (100):
SPARC, IGFBP3, PODXL, FBN1, PTMA, SERPINE1, ZC3HAV1, DIRAS3, FN1, SUCNR1, COL8A1, TPT1, HLA-B, PRSS23, COL1A2, P4HA2, TTC3, SOD2, KCNQ5, UBC, PLAT, ZFP36L1, CYTH3, FTL, LOXL2,
CAVIN1, SERPINE2, GNAS, NUCKS1, LMNA, OGA, ADM, THBS2, HLA-C, TIMP2, HIP1, LOX, ABI3BP, TPM1, TMSB10, IFITM1, COL6A1, SLC5A3, RPL35A, TUBB, MAP4, TUBB4B, AKT3, FAM162A, MT2A,
TNS3, DPYSL3, TENT4A, TCF25, PSD3, ENO2, MEIS2, COL5A1, RAB1A, ANKRD10, HSPB1, PXDN, LY6E, CELF1, TAGLN2, VAT1, WSB1, LAMB1, RIGI, GGNBP2, ARL15, ATRN, MBNL1, H3-3B, CD63,
IER3, HMGB2, PNISR, TMEM263, COL6A2, SEC11A, GDI1, FKBP10, RPS25, TPST1, HMGB1, DNAJB1, PRRX1, UBE2I, GABARAPL2, SAR1A, HMGA1, COL18A1, GOLGA2, PPIB, PKM, LARP1, OASL, LRRC17, KRT81

Set: ULK-101_A-172
ULK-101 perturbation in A-172 cell line (Tahoe Therapeutics)
